Organism: Homo sapiens
Source: Enrichr library L1000 Kinase and GPCR Perturbations
Set type: genes differentially expressed after knockdown, knockout, mutation or overexpression of the named gene
Resource: https://clue.io/

Up-regulated or higher (300):
ABCC1, ABHD18, ACKR2, ACSM1, ACTR5, ADAM20, ADAM5, ADAM8, AGGF1, ANKRD7, ARL4D, ASPSCR1, ATG12, ATOX1, ATP12A, ATRAID, AVEN, BIRC2, BRSK2, BTN2A3P, BTRC, C16orf95, C2CD2, CABIN1, CACNA1E,
CALCB, CAPN11, CAPRIN2, CBX2, CCDC57, CDKAL1, CDKN1A, CEMP1, CHST11, CIB1, CMKLR2, CNOT8, CNTN5, COLGALT2, CPLX2, CRACDL, CREBBP, CREM, CRIPT, CROCCP3, CRX, CSTF2, DBF4, DCAF13, DDI2,
DDR1-DT, DELEC1, DHX34, DIAPH2-AS1, DIDO1, DKFZP434C153, DLG3, DNAJC16, DNMT3L, DOK5, DRICH1, DTNB, DTWD1, DUSP21, DYM, EEF2, EGR4, EIF4EBP1, EIF6, ERC2, ERF, ERO1A, ETV3, FAF2, FAM107A,
FAM216A, FAM224A, FAM53B, FAM8A1, FASTKD2, FBXL18, FBXO22, FDX1, FGF8, FIP1L1, FLI1, FLJ11292, FLJ42627, FN1, FOXC1, FOXN1, FSHR, FSTL4, GARNL3, GDF5, GDI1, GLRA1, GPR27, GRIK1, GRIN2B,
GTF2F2, GTF3C4, GUK1, H1-1, H2AC13, H2AC15, H3C1, HARS2, HCFC1, HDGFL3, HECTD4, HK2, HMGXB4, HNRNPA0, HOMER2, HOXA4, HOXC8, HOXD12, HOXD9, HSD3B2, HUNK, HYAL4, IFNA1, IFNA14, IGH,
IGLV1-40, IGSF1, IKBKE, IKZF5, IL5RA, INPP4A, ITGB8, KAZALD1, KCNA4, KCNC1, KCNC3, KCNK13, KCTD7, KIR2DL1, KLF6, KLHL36, KLRC3, LAG3, LCOR, LDB2, LILRP2, LINC00597, LINS1, LLPH, LOC100130741,
LOC100272228, LOC51145, LPAL2, LPAR4, LRIT1, LRP12, LRP8, LRRC1, LUC7L3, LUZP2, LZTS1, MAGEC1, MAP1LC3C, MAPKAPK2, MAPRE3, MCFD2, METTL8, MKRN3, MMP25, MRPS18C, MTOR, MTRF1L, MTSS2, MYH11, MYO3A,
MYO7A, N4BP3, NABP1, NDUFAF5, NDUFV1, NOL7, NOP14-AS1, NOX3, NPBWR2, NPHP4, NSL1, NSUN7, OAZ3, OBSCN, OR10H2, OR2F2, OR2J3, OSTM1, OTOF, PCDHB17P, PDCD1, PDE6A, PEX16, PHLPP1, PIK3R4,
PKD2L2, PLEKHS1, PMAIP1, PNLIPRP2, PNN, POU6F1, PPIE, PRDM1, PRELID3B, PRKAB2, PSD, PSMC5, PSPH, PTGFR, PTPN6, PTPRC, QSER1, RAB31, RABIF, RACK1, RBM28, RBM48, RELB, RGS6, RHOA,
RND2, RNF17, RNF40, RPL12, RPL15, RPL36, RPL7, RPL7A, RPRD1A, RPS26, RRAGD, RS1, SCARB1, SDHB, SEPTIN6, SHPK, SLC10A1, SLC25A44, SLC35A5, SLC6A2, SLC9A7, SLPI, SMARCA4, SNHG20, SNX29P2,
SOX12, ST3GAL1, ST8SIA3, STEEP1, STOML2, STX2, SUMO1, SUZ12P1, SYN2, SYNPO, TAAR5, TAPT1, TAS2R13, TBC1D22B, TBX1, TFDP2, TGFB1I1, TGM2, TIMELESS, TMEM151B, TMEM59L, TMLHE, TNIK, TPT1, TRBC2,
TREH, TRGV5, TRIO, TRIT1, TRMT112, TTC22, TUBA1B, UBE2N, UBXN4, UNC13A, USP49, VAMP5, VN1R1, VPS4A, WNT8B, YAF2, YARS1, YIPF1, ZCCHC14, ZFP64, ZMAT4, ZMYND8, ZNF44, ZNF614, ZNF675

Down-regulated or lower (300):
VWA7, TBC1D12, CAPN1, SLC6A4, APPBP2, MLC1, LY9, LIMS2, FAN1, STK11, TAL1, ZNF395, CLEC1B, HADHA, KRT85, SEC24D, RASSF9, RFX1, LIN28A, NKX2-5, DPEP2, LSM5, BNIP3, TMEM184C, TFAP4,
CAT, CNGB3, WASHC5, CCNT2, GSPT2, S1PR1, TAOK2, ANKFY1, DRC11, AP3M2, ARHGAP45, ACTG1, NYNRIN, NOL12, RPN1, C1orf159, NFKBIL1, MRGBP, FOXJ2, LYRM1, JTB, CD4, SRSF3, RNF208, RWDD2A,
CGREF1, PISD, HSPA8, LOC389906, ADD1, GSTZ1, PKD1P1, CYB561, ACADS, PLEKHF1, CELA2A, LRP10, CD2AP, ADH6, CSF3, SNCG, ATP5PO, KSR1, CNOT3, TM4SF5, GAB1, CALCRL, NDST1, KLHDC2, PUS3,
COL4A1, MPC2, TMEM94, SLC19A1, ST3GAL5, CDKN2D, EPHB2, RBPJL, ALOX5, EPS8L3, TSHZ2, SLCO1B1, BIN2, CRHR1, PNPLA3, PRIM2, FKBP8, TEX13B, NLRP2, PSG9, IGHG1, RPL29, ARHGDIA, AGO1, PACS1,
VEGFC, FOXA2, MRM1, ECE1, SMPDL3B, TRPC4AP, CAPN10, PLA2G6, HOXB8, MYOZ1, UNC5B, MAST2, TLR7, WNT11, CLEC3B, CD300C, PATZ1, ZCCHC10, HCG9, PCDHA2, TMEM50A, CHRDL1, OPRD1, EGOT, CPLANE2,
NRF1, AZIN1, GRK3, NSUN6, PRKCG, PGRMC1, COX10, IAPP, MTUS1, CSF1R, SAP130, POLDIP3, SPIDR, CPA3, MINPP1, H2BC15, ELK1, CYP3A4, NCOA2, REEP2, SGF29, NLK, IFNAR1, ZNF556, RTEL1,
AFF4, POU4F3, CRYBB1, HNRNPH1, SEC61B, BCAM, CCT6B, PPIL6, CLN6, GLRA2, C19orf53, COG4, SNRPD3, PDPR, VPS37A, DDAH2, CLEC4M, ADAM22, PRR34, PRKD1, CCDC170, SELENOT, CXCL11, MYO1A, GPT,
TFE3, CLSTN3, RPS24, TAF6L, ST14, ODAD2, KCNE2, SLIT3, HFE, MLYCD, GPR31, NAT1, CRHR2, RSPH6A, LOC100131825, HMGB3P1, VSX1, CD68, MRNIP, MAPT, ALOX12P2, AKAP17A, ANXA5, FZR1, CFAP44,
R3HCC1L, DUSP14, ZNF239, RBM3, DDX21, MIA2, UBE2C, COLEC10, MAP2K7, FASTK, CLDN17, PAPOLA, GSTCD, FBXO21, MLH1, RASA3, SLC5A7, PGRMC2, LBR, ATG5, CHAT, ABTB2, MEP1B, SRGAP2, ATXN7L1,
STK32B, HCG4, TRPA1, RAD54B, PPP1R3D, HTR1D, GPX7, FAM32A, MPPED1, GIPR, GABARAPL3, GNAT1, MRPL15, WIZ, POLE, RNPS1, TFEC, ACIN1, METRN, ACTA1, SPINT2, MOGAT2, SLC22A4, SLC6A5, FETUB,
HADH, CEP164, NEK11, LDAH, SHMT1, ZMYND11, KIAA0509, STAMBP, ADTRP, CCDC33, DNAI4, F10, OR1F1, SYDE1, ARHGEF15, WDR62, HEPH, NFRKB, NIT1, FEZF2, ZNF408, DDX1, UBE2L3, TSG101, UBE2D1,
SYNGR3, MTARC1, FAM193A, DSCC1, USP20, FTL, KCNC4, B4GALT1, ARMCX4, MDFIC, LRRC15, PSMC1, DAGLA, ZNF287, TSPYL2, PITX3, C1QA, PART1, MNAT1, BMP3, CUL3, BET1L, IRS4, ZNF839, SLC13A2

Gene set: FZD8 knockdown 96h HT29
